Organism: Homo sapiens
Source: Harmonizome dataset LINCS L1000 CMAP Chemical Perturbation Consensus Signatures
Set type: small molecule perturbation
Association: gene-small molecule associations by differential expression of gene following small molecule perturbation
Measurement: gene expression by L1000 assay

Increased expression (192):
WDR59, PPFIA4, PTPN12, DPYD, TRMT13, STX6, AMT, GSAP, NEMF, ZNF74, ZSWIM1, MSH3, MAN1A2, EXTL2, ARMCX2, PCDH17, TRIM44, PRPSAP2, ZNF141, CST4, ZMYM4, CYP39A1, DELE1, GSE1, CSAD,
ZMYM2, KLHL20, SETD6, DYNC1LI2, CDK13, THUMPD1, ITGAM, DNTTIP2, DENND4A, PKN2, RAB28, PTPN4, THAP12, STS, AUTS2, S100PBP, CASD1, MLLT3, BTN3A2, KAT6B, LUM, CYP2B6, PTPRC, PNISR, SLCO1B3,
FADD, NAV2, CCL4, TP63, GLRB, PTPN22, UPF3A, PEX1, SEMG1, LMAN1, STX17, AP5M1, EDEM3, ZWINT, TRAF5, KCTD3, CCDC90B, ELK4, OPA1, NLRP1, RWDD3, RIT2, CEP170, NMBR, RBL2,
MARK1, CRIM1, MAGEF1, RGN, SCARF1, PAFAH1B1, NID2, SCRN3, DNAJC24, DNAJC16, TPST2, RAP2B, TTC28, NF1, PTPRD, ACAD8, FSCN1, SCAF8, APIP, ROR1, DCAF8, ITGA4, VPS45, SNAPC5, WWC3,
PPP4R1, BTN3A3, CFAP74, ERLIN2, PPFIA1, EHD3, GPR63, SNTB1, ASXL2, NMRK1, TMEM260, SRPK1, MSANTD2, SF3A3, TMCO6, KAT2B, APTX, KLHL3, ECT2, ITPR1, FAIM, SPP2, KRIT1, KMT5B, PLCB4,
ZNF12, PRKCQ, CDC7, STRN3, TRDMT1, FZD7, TCEAL1, TMEM80, GBP1, TOX3, SEMG2, CYP26A1, NTS, DGKB, PARP8, ANKS1A, DNAAF2, SULF1, RNASEH2B, IBTK, GIMAP6, STK38L, KCNJ2, COQ9, FPR2,
MINPP1, RFX7, CSN2, AOAH, ZNHIT6, ZBED5, DGLUCY, MAN2A2, NAA40, NCOR1, HMGN4, RPAP3, SLC25A13, GNA14, SUGP2, ZZZ3, GJA1, TPCN1, LRRC8B, GPATCH2L, NFS1, EXOC2, CST1, LBH, ZNF532,
FUBP3, DUSP6, LTN1, FNBP1, DDX47, CCND1, SLC10A1, PHACTR1, TLE2, NCKAP1, PTP4A2, ARGLU1, GRAMD4, BTN2A1, GATAD1, KRT38, POLI

Decreased expression (299):
GNAI2, MRPL12, ATP6V0B, UBE2S, TMED9, LRRFIP2, LMAN2, TUBA3D, NME1, PSAP, MAGEB2, PLOD3, CASZ1, ACOT7, GPS1, DCXR, POU2F2, CDHR5, P4HB, TMEM160, NOSIP, FGF21, WDR62, SERPINA3, RPS9,
SIVA1, TCAP, MICA, CDCA4, ABCD1, NRBP1, ISOC2, TGM3, FRMD4A, PRDX6, GLB1, U2AF1, CLTB, TRPM4, NTSR1, AP2S1, GFUS, NDUFA3, CDKN1A, EIF4A3, MZT2A, MAFG, POLR2J, CEP131, SIRT7,
SNAPC2, PCYT2, VDAC2, CIRBP, SLC16A3, TFPT, ARF5, NDUFS6, CSK, JPT1, RBMXL2, PSPN, LIG1, SLURP1, NFKBIB, MGAT1, PRMT1, CLPTM1, BAK1, ZC3H3, KLF6, C3orf52, ST3GAL4, COX5A, ATP6AP1,
NCAPH2, CRYBB2P1, PAFAH1B3, EPN1, TECR, POLDIP2, COPG1, L1CAM, PXMP2, NOCT, MXD3, SAP30BP, EFNB1, ZSCAN2, PRSS50, PCDHA10, SCAMP2, EMD, PPP6R1, CALM3, ARHGDIA, TSPAN1, ALLC, EDN2, PSMD8,
ABCF3, ACTL7A, TNNI3, SYNGR2, SFMBT1, ZNF205, MBD3, SAE1, UBE2M, APEH, DNAJB2, RAB5IF, PRPF6, ADRA2B, MED9, TCOF1, PMVK, WNT7A, OAZ2, LINC03124, ATAD3A, POLR2I, GRK1, SERF2, MAP3K10,
COL17A1, ZNF440, CIB2, ACOT8, SIRT6, ILRUN, COLGALT1, KLK13, DOK3, HAUS7, AAMP, SERPINA5, CLN6, RASSF7, TEX11, CALB2, OAZ1, HMX1, POM121L2, PEX16, PRSS22, LRRC42, PTPRH, GAA, SLC35F6,
SLC6A11, MMP17, ALOX15B, FZR1, DDX39A, BICDL1, KITLG, TPSD1, CENPX, ARMC7, MYBL2, TMED3, NOVA2, GJA8, TSEN34, PRDM8, COX6A2, TWF2, TPH1, BCAP31, RPS6KB2, TXNL4A, MIA, CCDC57, ZNF428,
TCL1A, RUVBL2, PRDM12, CYTH2, EBNA1BP2, PPP2R1A, NAPA, FASN, OVOL1, RHOG, SMPD2, TOP6BL, ANGPTL4, INSL5, AURKB, SDK2, ACSL3, EEF1D, LSR, GJC1, SMARCD2, SLC25A10, CRAT, IMPDH2, MAPK3,
KDELR1, BCORL1, SLC2A8, SDHAP1, NDUFB7, POLR2E, TBX10, SGTA, CBX8, PDCD1, RRP9, BARX2, TUBB3, AP1B1, SSR4, WDR25, KMT2D, MBOAT7, PMM1, GNB2, RABAC1, BAIAP3, PPM1G, ATOX1, SLC7A4,
FER, H2AC25, TOMM40, OSGIN1, ZFYVE9, GID8, CDT1, PTOV1, BAIAP2, GFI1, GJA3, MAP4, PPARD, PLPPR3, TMEM40, RPL14, GMPPA, MOSPD3, YY1, NANS, FUT3, TAAR5, ZNF821, TOM1L2, PPP4R4,
KCNK13, SIL1, GBX1, CHMP1A, NFKBIE, PHF7, NSG1, LAMC3, LAMTOR2, B2M, PRPF31, MYCNOS, ATP6V0C, GFER, ZNHIT1, GBX2, NUTF2, PLD2, CNP, TH, CYP46A1, CENPA, HABP4, NECTIN2, MASP1,
ALPG, P2RX3, CIDEA, PYY, COL9A3, GPX4, MAOB, ACSM1, ANO10, ZSCAN5A, TREX2, SLC47A1, CDC37, ERCC1, FGF22, ARR3, FABP5, ANK3, GCAT, CCL27, KCTD17, RAC3, SLC13A4, POLD1

Gene set: BRD-K80198069
